MAPK9 knockdown 96h A375
Homo sapiens, Enrichr library L1000 Kinase and GPCR Perturbations

Set type: genes differentially expressed after knockdown, knockout, mutation or overexpression of the named gene
Resource: https://clue.io/

Up-regulated or higher (300):
ABCF2, ACOXL, ADAMTS20, ADAMTS8, ADGRE3, AGTR2, ALPI, AMELX, AMELY, AMFR, ANAPC10, ANKH, ANKRD26, AOC4P, APOE, APTX, ARHGAP25, ATN1, ATP1A3, ATP8B2, AVPR1A, AVPR2, AXIN1, BAIAP2L2, BBS7,
BCL2L14, BCO1, BIN3-IT1, BMP8A, BMP8B, BOK, BRAF, BRAP, BTNL2, BTRC, BUB1B, C16orf95, C1orf54, C2CD2, C5AR2, CASP4, CASP9, CBARP, CCDC198, CCDC40, CCDC9, CCT5, CDHR2, CEACAM4, CEBPA,
CEP295, CFAP43, CHEK2, CHRD, CHRNB3, CHST3, CIITA, CNTLN, COMT, CRYBG2, DEFA4, DEPDC5, DESI1, DHDDS, DHODH, DHX38, DMC1, DNAJC24, DOC2A, DRD3, DRD4, DRICH1, EFCAB6, EFEMP2, EIF5B,
ERCC2, ESR1, FAM182A, FAM215A, FAM90A1, FANCE, FBXO22, FETUB, FGFR2, FRMD8, G6PC2, GABRA4, GAD2, GADD45GIP1, GATA4, GBX1, GCAT, GCKR, GDNF, GEMIN6, GGA3, GIP, GLP1R, GNGT1, GNL3LP1,
GNRH1, GP6, GPLD1, GPR50, GPR75, GPT, GRM6, GRTP1, H3-4, HDGF, HGC6.3, HIF1A, HLA-DOA, HOOK2, HS3ST3B1, HTR1D, HTR2C, HTR7, HYDIN, IER3IP1, IFNA2, IL12RB1, INPP5J, ITPK1, JAK3,
KATNA1, KCNJ14, KCNJ4, KCNK13, KCNMB3, KCNQ4, KDM4C, KLHL18, KLRD1, KRTAP1-1, LAMA3, LAMC2, LEPR, LINC00474, LINC01558, LMO4, LOC100130331, LPAL2, LRIT1, LRP3, LRRC49, LTB4R2, LY6G6E, MAG, MAGOHB,
MAP3K20, MAU2, MC5R, MCM3AP, MED25, MEF2D, METTL4, MGC2752, MGP, MIA2, MKRN7P, MRM1, MRPS11, MTMR10, MTRF1L, MYO1A, NCLN, NHERF4, NKRF, NOS2, NPAP1, NPHP1, NPY2R, NR6A1, NRF1,
NT5M, NUDT2, NUDT7, OCLM, OR1F2P, OR1G1, OR2J3, OR7A10, OSBPL10, OTUD7B, OVOL2, P2RX3, P2RY10, P4HTM, PAK1, PCDH11X, PCM1, PCSK6, PDLIM4, PEX16, PEX7, PF4V1, PGLYRP1, PHAF1, PIK3C2G,
PKDREJ, PLAAT2, PLCB3, POLH, POLRMT, POU2F2, POU4F3, PRDM9, PRKN, PRKX, PRO2012, PRODH, PTGER1, PTHLH, PUS7L, RAD50, RAPSN, RBM39, RBMXL2, RDH8, RECQL5, RFX3, RGR, RHBDL1, RHPN1-AS1,
RIF1, RLBP1, RNF216, RPGR, RPL30, RPL37, RPL41, RPL9, RPS10, RPS13, RPS18, RPS23, RPS2P45, RPS3A, RRP12, SCAND1, SETD4, SETDB1, SH2D3C, SLC12A6, SLC15A1, SLC17A6, SLC23A2, SLC24A1, SLC28A2,
SLC2A4, SLC43A1, SLC5A1, SLC5A4, SLC66A3, SLC8A1, SLCO1A2, SOBP, SOX1, SPATA31F2P, SPEF1, SRCAP, SSTR5, STX8, SUGP1, SUPT5H, TAF7L, TAL1, TAOK2, TAP2, TAS2R16, TCP11L1, TMEM80, TMPRSS4, TNNI2,
TNS4, TPT1P8, TRIM15, TRIM26, TRIP11, TRMT1, TRMT2A, TRPA1, TTC22, TTC4, TUB, URB1, USP32, UTF1, VAV2, VCPIP1, VENTXP1, VPS54, WDR59, WNT2B, WNT6, ZBBX, ZFR2, ZNF473, ZNF609

Down-regulated or lower (300):
AAAS, AAK1, ACOT9, ADAM17, ADAM20, ADAM22, ADAM8, ADRA1D, ADRB1, AGPAT5, AKAP5, APBB3, ARNT2, ARSD, ASTE1, ATF6B, ATF7IP, ATG16L1, ATP9B, AURKB, AVL9, AZGP1, B4GALT6, BAZ2A, BEAN1,
BMAL2, BPIFA1, C3orf36, CA5B, CACNG1, CALCA, CALM1, CALU, CAMK4, CAPN1, CCDC121, CCDC28B, CCDC85B, CCR6, CDC20, CDK3, CDKL5, CDKN2D, CENPI, CENPS, CFL1, CHD5, CLEC16A, CLEC2B, CNOT8,
COL13A1, COL19A1, COL6A2, CPA1, CPLX2, CREB1, CRHR2, CROCC, CSDE1, CSF2, CSTF1, CSTF2, CTNNBIP1, CTSL, DBH, DDIT4, DDX47, DEGS1, DESI2, DNM1, DOK3, DRG2, DUSP3, DYNC1LI2, E2F3,
ELF2, ELP6, ERMP1, ERN2, EXOSC1, EXT1, F12, F2RL3, FAM13C, FAM66D, FGF16, FGF20, FGF23, FGF3, FKBP6, FLG, FLJ11710, FNDC11, FNDC8, FOXB1, FOXRED2, FRS3, FZD8, GALT, GDAP1L1,
GDE1, GEMIN8, GJA1, GNAS, GOSR1, GPR107, GPR3, GPR31, GPRIN2, GRK4, GTF3C5, GTPBP10, H1-6, H2AX, H4C6, HDAC2, HFE, HJURP, HMGXB3, HOXB3, HOXD9, HS1BP3, HTR5A, HTR7P1, HTRA2,
ICAM1, ICAM3, ICMT, IFNA6, IFT140, IGF1R, IKZF2, IPO9, JPH2, KCNC1, KCNC2, KDM5B, KEAP1, KIF3C, KIF5C, KIFBP, KIR3DX1, KLF12, KLHL20, KRT17, KRTAP2-4, L3MBTL1, LAT2, LBR, LENEP,
LIM2, LINC02249, LMAN2, LMNB1, LOC100129648, LOC100294145, LOC257152, LOC400084, LOC92249, LRRC41, LRRC42, MAGEF1, MAL, MAML3, MAP6D1, MAPK9, MAT2A, MATN4, MC2R, MCFD2, MED16, MED31, MEN1, MEOX2, MFAP3,
MMADHC, MMP24, MYO16, NIN, NOL10, NOL7, NPTX2, NSUN5P2, NUP85, NVL, NYX, OCRL, OGFR, OR1E1, OR52A1, OR7C1, ORAI2, OXA1L, PADI1, PAK6, PART1, PATJ, PBRM1, PCDHA2, PCDHGA9,
PCDHGB6, PCNA, PCNX1, PFN1, PGK2, PHF2, PHLDB1, PKD1L1-AS1, PLA2G4A, PLA2G6, PLCH1, PLEKHA8P1, PNLIPRP1, POLE3, POLL, PREX2, PSMB6, PSMC5, PSMD7, RACK1, RAD51B, RASA3, RASGRF1, RCE1, RCL1,
RERE, RGS11, RND3, RNH1, ROCK2, ROS1, RPL7A, RPS6, RPS6KA3, RRAGA, RREB1, SAA3P, SDHA, SECISBP2, SERINC1, SIGLEC8, SIGLEC9, SLC16A5, SLC19A4P, SLC22A14, SLC22A2, SLC22A6, SLC25A6, SLC26A6, SLC30A4,
SLC38A12, SLC4A2, SLC6A2, SMAD5, SMAD9, SMTN, SNAP91, SNCB, SNRNP200, SNTB2, SPOCK1, STEAP4, STYXL1, SUOX, SUPT4H1, SYN3, TAPT1, TBL1Y, TBX6, TCP10L3, TEX28, TFAP4, TGFA, TK1, TLX3,
TMEM151B, TNFRSF21, TNNC1, TNPO2, TRAFD1, TRPM8, TSC2, TSKS, TTC21B, TTTY14, VAPB, VPS35, WNT8B, XRCC6, ZBTB14, ZFPL1, ZIC4, ZMIZ1, ZNF174, ZNF282, ZNF33B, ZNF484, ZNF613, ZNF76, ZSWIM8
